# GSE235066 7 V 0 CISPLATIN HUMAN

Organism: Homo sapiens
Source: Enrichr library RummaGEO DrugPerturbations 2025
Set type: genes differentially expressed after treatment with a drug or compound
Resource: https://rummageo.com/

Up-regulated or higher (1252):
RFTN2, NTS, MASP2, ZNF222, AHCYL1, H3C7, CYB5R1, LRRC15, ADAMTS6, IBA57, TRIM43B, ZNF649, IFRD1, LRRC57, PLAU, ZC3H12C, THUMPD2, EHD1, KAT7, ABHD1, OVGP1, JPT2, CYP27B1, SGK1, FRAT1,
G0S2, SAP18, ZNF10, RNF103, ACO1, RPAIN, IP6K2, ZNF525, ZNF367, ZNF619, CDCA5, STRIP2, WDR31, NXF1, SERPINB1, ULBP1, SUPT7L, CCNE1, OSBPL2, NCF2, CPEB4, ATG4D, RND1, DUSP12, MARCHF4,
CD83, POLR3D, ZNF101, POLG2, TNFSF18, POLR2A, EFNA1, SLC60A1, ZNF778, NES, CIRBP, TNFRSF10B, EGR2, NUAK2, FAM177B, TAF12, RAB2B, STAMBP, TSR1, NAT8, DYRK3, RNF24, ESYT3, CDC14A, RPP14,
TEX14, STIL, SERPINB10, BUD31, MRPL9, TFCP2L1, SLC22A15, FICD, SLC6A8, RSRC2, TAX1BP3, ADPRM, PNMA1, PANK2, TLR4, RRM2, IRGQ, ANKRD13A, ZNF701, ZRANB1, BCL2L11, PHACTR3, TZMP1, SLC12A4, ING3,
ADAMTS5, LRRC59, KLHL21, ZNF433, VASN, HSCB, PLIN2, CENPN, SERPINA2, DNAAF1, ZFAND2A, PPP1R15A, TP53INP2, BECN1, FOXRED2, CNOT9, TRPV3, REXO5, SLC25A21, INHBA, BCL6, TMEM106A, FGFR1, KCNJ2, PLEKHM1,
NEU3, POU3F1, SLC7A8, SLFN12, CSRNP1, GPR37L1, KHDRBS3, VIPR1, C1orf162, MTHFD2, DNAJA4, DCP1A, ATAD2, VCL, ASB1, RABGEF1, ESM1, MNS1, C21orf58, FRMD7, GCH1, AEN, YPEL4, HEXIM1, KRT34,
SERTAD1, TLCD5, NDRG4, DDIT4L, NPY1R, HPS5, FZD8, TOP3A, GYG1, ATP1B2, TNIP3, REL, AP3B2, OR1C1, RIPK1, ZNF211, TGFA, KLF2, B4GALT4, ZNF761, CDKN2B, TOR1B, EFEMP2, TIPARP, LRRN4,
NR4A3, HAUS5, RSRP1, TTC24, RTL10, KIAA1191, RCAN1, CCM2L, GATAD1, TNFSF9, GCC1, YRDC, ATF5, PAXIP1, CGAS, FOXO3B, MCOLN3, PTGES3L, FLRT3, AP5Z1, SNAI1, EIF1B, CLSPN, ROS1, RRAGB,
C6orf89, IL6, PON3, E2F8, FHL2, PTX3, FAM43A, H4C15, SIRT1, ZNF829, NATD1, DCUN1D3, GUCA1B, TERF2, IFFO1, SLC1A4, DDIT3, ENAM, BCL2A1, LINS1, OFD1, IGFBPL1, TFPI2, TTPAL, SBDS,
MAFG, BDNF, SCNN1D, FSTL1, SRSF7, MYCT1, PRELID3A, NLRP1, BTN1A1, LHX9, PPP1R3C, PLLP, MAFB, GARRE1, GSTM3, GADD45B, SP6, TTC9C, C3orf52, USP53, ZNF623, MXD1, ATP6V0A2, LAMA2, NFXL1,
SPRY2, TYMS, GPS2, CHAMP1, RAB32, DOLPP1, CALB1, AJUBA, RPLP1, ZCCHC8, TMEM200A, IL24, WDR53, STC2, TMEM40, CSF2, ADIPOR1, PLAGL1, EPGN, TIFA, FAT3, OSGEP, MICB, GINS3, KRT6B,
USP17L2, PTGER4, LATS2, FAM110C, CSGALNACT2, MAP1LC3B2, LTB4R, TOB1, ZNF527, LEFTY1, HIVEP1, HASPIN, CCNL2, TBC1D22B, PCDH9, TNF, BTG3, OSR2, DAB2, LRRC4, C1QTNF1, ZNF773, MARVELD3, MBD4, LDAF1,
ZNF789, PIM3, CFH, POLR2D, ZSCAN29, DHX34, HBEGF, TRAF1, NRARP, RIBC2, TRMT10B, ZNF582, GPR3, FOXD1, PGBD1, ZNF418, CCL20, ACAD8, ZNF445, SLC25A51, ZNF200, FILIP1L, COL1A1, NT5DC3, TRIT1,
FBXL15, KCNH7, ZXDB, PRDM8, RNASE7, CSRP1, SCAF4, IRS2, LMCD1, PPP1R13B, ZNF711, WFDC1, BMP2, FBXO21, FOS, ZNF442, TFE3, EPPK1, CCDC200, SERPINB8, ARL4D, E2F1, CHCHD4, ENC1, NR4A2,
ELOVL4, MOAP1, RFPL4A, PBX4, TOB2, TRIM36, PIM2, METTL21C, CCND3, FSTL3, VAMP1, FANCI, ILKAP, CLU, CPAP, HLA-E, TNFSF15, ZNF792, OVOL1, NPIPA2, SLC10A1, H1-0, CRCP, MRPS24, ADAM8,
IPO9, BTG2, TRPM3, RND3, EGFL7, IL23A, TMEM158, RFLNB, FAM107B, HGD, FOSB, AP3M2, MTARC2, GUCA1ANB-GUCA1A, IL12RB2, RMC1, AKR1B1, SERTAD2, CCNDBP1, SPARC, IER5, THBD, S1PR3, TJAP1, BRD2,
BTN2A1, ZNF106, COLEC11, FOXE1, GDF6, LACC1, EMC7, MUC13, KLF4, C2orf92, RGS9BP, SLAMF7, ALS2, HOXB3, PPP1R3B, GPHRB, KLHL11, RHBDD3, CDC45, SYDE2, DSN1, TMEM140, PARP2, CEP152, EXO5,
CD80, CTSS, STOX1, KLF6, RAD21L1, GCNA, RGS2, CHAF1B, TTC13, UCK1, FAM47E-STBD1, GREM1, SCG5, IER3, CDC25A, PCDH10, IL18RAP, SERPINB2, ADGRE2, KCTD5, BFSP1, NFKBIA, RPRD1B, AUNIP, PMS2,
NPPC, EIF1, ATP6V1B2, MED29, FGF5, RAB11FIP1, CDKN2AIP, ZNF543, GPN2, ELOVL7, ENO3, KDM5D, EOMES, ZKSCAN2, CYP1A1, ZNF329, ZNF641, CHGB, C4BPB, UBIAD1, VXN, RFWD3, JOSD1, CNTNAP1, RBM39,
DZANK1, HEATR9, RBM24, BCL6B, TOR1A, FAM120AOS, OSER1, KIF2C, GMNN, MKRN2, CCDC93, CDKN1C, CASP2, PDHX, TPD52L2, CCN2, CFLAR, NBPF11, ASB5, COCH, STC1, BNIP3, CPO, NLRP3, CDKN2D,
JAG1, APLN, ZNF625, KIF24, EPC1, SLC25A25, SLC31A2, PLCXD2, DNAJC22, SELE, ANKRD33B, IL10RA, SYNM, E2F7, SPATA31H1, SOD2, PTGS1, NBPF15, DAPP1, PFKFB2, CCDC38, TSLP, GLIPR2, ZNF672, KRABD4,
OLR1, RIPK2, LONP1, MYOZ3, UAP1, PMEL, IL12A, N4BP3, PSTPIP1, KLF10, ZNF585A, UBALD2, TCEAL6, MESP2, SLFNL1, TBP, ANKLE2, PPP3CA, SEC14L1, CRTAC1, NLRP9, EDRF1, TNFAIP1, PDGFB, HAS3,
VAMP2, PTPRR, AADAC, TRIM4, MAFF, PPP2CB, TNFRSF9, PIP4K2C, MSANTD2, RBBP5, CENATAC, POU2F3, B4GALNT2, MTSS2, ARHGAP22, SUPV3L1, ARPC5L, STK17B, HERPUD1, WHAMM, S1PR1, ASNS, CD69, ZKSCAN5, OAT,
AMACR, RUSC1, CHMP4C, DLX5, PTGR1, ZNF460, NKX1-2, AKIRIN1, RCBTB2, ARG2, CDPF1, WDR73, ERVK3-1, ZXDC, DUSP5, CREB3L4, PTPRN2, CHAC1, POU6F1, TSR2, NEMP1, ABL2, ENTPD4, TTC17, RASD1,
CEP295NL, TMX4, POLR2C, RFC5, NFKBIZ, BLTP3A, TMEM86A, ZNF347, PNMA2, PCYOX1L, PRDM1, VSIG2, SLC31A1, RASL11B, TFAP2C, UBE2J2, NCOA4, LETM2, PRDX5, LRTM3, RP9, PPP1R15B, EVI2B, SLFN11, SLC25A15,
PGF, GNL2, PDRG1, DMTF1, LAMP3, NBPF12, F3, ERFE, AOX1, MAPRE2, PCP4L1, SPDL1, CFAP43, PATL1, XRCC3, RASEF, TMEM156, SMC1A, STARD5, HUS1, TMEM106C, EGR3, OPTN, BTBD19, SLFN5,
C2orf66, POLR3C, CASP7, LONRF3, AOC3, CEBPB, DYNLL1, SP9, CTSV, DHTKD1, UNC13A, NFKB1, NDEL1, ASF1B, ATRIP, MNMIP1, ULBP2, LAMA4, DLL4, MMP19, BRPF3, ANKRD37, ABCC2, NEFM, UBFD1,
RAD51, TRMT6, UQCC4, LTB, EZH2, RNF114, STAMBPL1, SLC44A4, LCMT2, NPC1, RB1, NFKBIB, JAML, UCP1, CCNL1, AMOTL2, CSKMT, ORAI1, RASGEF1B, UPF3B, ZFTA, OGFOD1, MTMR7, HLA-B, WDR47,
CDK2, ZNF878, SLC38A1, ZNF441, POLE3, AMMECR1L, RETSAT, PRSS37, IL18R1, GRPEL1, CCDC174, ZNF620, TBX3, IL1R2, GORAB, FCER1G, ZKSCAN1, PLA2G4C, CRY1, LYSMD1, ZNF551, SESN3, TICRR, PRPS1L1, TGM4,
KATNA1, TMEM200B, ZNF547, CXCL8, SEC61A2, AKAP17A, VDR, PELI1, PTPN21, FLT1, RRN3, NAV3, TMEM18, ZNF331, BBS1, KDR, JUND, PNLDC1, ALOXE3, FAM221A, NCEH1, GABRQ, POLD3, KLRC2, TMEM81,
AOC2, ARL2BP, PALM3, DNPEP, PADI2, DUSP3, ERCC6, GAD1, ZNF419, TMEM98, PMAIP1, NEDD4L, TEX30, PEA15, IL17C, GAN, STMND1, KAZALD1, EGR1, SPAG1, PLEKHO2, HHEX, TXNRD1, MYLIP, LETMD1,
NFKBIE, CASS4, FEN1, ZBED3, SLC20A1, IGBP1C, DEDD, DONSON, RMDN3, RBM46, LPA, LRAT, SPRY4, TMEM41A, HOXD1, CHIC2, MARCKSL1, TPPP, RELB, ESCO2, CXCL2, WTAP, ADM, STX3, TXNL4B,
KMT2A, ZDHHC4, ZBTB21, POPDC1, ULBP3, GFPT2, PARD6B, WNT3, UBR7, STX11, INTS6, UNC119B, GPATCH2L, RNF34, SLC35E4, FGF1, E2F2, PTGS2, CBX4, ZNF425, IER2, TCHH, ZNF689, ALDH8A1, H2AJ,
RNF182, FRZB, TMED4, ZRSR2, CITED2, TSC22D1, ADPRHL1, CD200R1, ZNF763, NBPF8, JUN, NDRG1, SNAP29, GADD45A, TMEM52B, RNF41, ZNF296, NKX3-1, ALDH9A1, PAG1, ENGASE, GARS1, RASSF1, AASS, PIP5K1A,
RAPH1, MAFA, LPL, DDX60L, LRRC66, CCNQ, SPRED3, CHTOP, PROCR, NEDD9, TADA2B, BEX2, POGZ, GBX2, TTC23L, NUDT17, TCP11L1, DBR1, MIEF2, CCDC150, DBNDD2, NOAZFP, GDF7, MPZL3, FAM53C,
NGF, NOLC1, IL12B, BTBD18, SOCS3, AREG, YARS2, CSF1, CXCL1, SETD6, TAPT1, ZNF799, CHRM4, NPL, SLC6A11, CXCL3, ARRDC3, SPMIP4, MPP3, NFKB2, MCM10, SLC39A14, SAMD4A, TP53BP2, ZNF185,
DIPK2B, CNN1, EAF1, ERN1, TNFSF14, OSBP2, ACTR8, N4BP2L1, FNBP4, MYORG, TMEM268, RPS6KL1, ZC2HC1C, ABHD5, ZNF274, PTCH2, WIZ, MBD1, TERF2IP, KANSL2, FAM222A, FHL5, ATG16L2, TXNIP, ZNF311,
MFAP1, ZNF844, PRAMEF26, RNF6, RHBDD2, JAK3, PRPF4, ETS1, KMT5A, HJURP, SEC23B, DLC1, IL11, TACC1, FUCA1, PDLIM3, GRPEL2, ARMCX4, PPM1K, TSTD2, E2F3, PHLDA2, LOC102724560, TAF9, IL20,
MRM2, RAB3B, TENT5C, PPP4R4, ERVMER34-1, EIF5A2, RGCC, CYLD, SLC41A1, CYB5D1, MAD2L1BP, OSMR, CLDN6, HSBP1L1, SLBP, ZNF622, SPSB1, MEGF6, KLHL15, CALHM4, RBM4, TSPYL2, USP43, ZNF256, ZNF850,
VPS37A, POLR3K, BTG1, DYNLL2, FZD5, MYEF2, GABARAPL1, GATA2, PLEKHH1, RNF227, GLRX, FCMR, HTD2, SAXO6, MYBL1, ALKBH1, MAFK, MMP1, SOX15, RNASEH2A, AKR1C1, POMZP3, CAMK1G, ZNF699, ATP6V0A1,
TGOLN2, ZBTB43, ZNF490, TAGLN3, DUSP4, NHLH1, ATF3, CEP95, MIS12, KHDC4, NOSTRIN, AGBL3, NOL9, CCP110, RNF19B, DCLRE1B, HPSE, ARRDC4, IL33R, WDR76, DNAJC9, CHCHD7, B3GNT4, AAGAB, RIC8B,
MKNK2, DUSP6, DIABLO, CENPL, CREB5, PROX1, H1-6, DTL, RBM38, PLGLB1, SDC4, PPIF, RGS16, CHRNA1, CSRNP2, ANXA5, ZMYND19, CDK11A, EGLN3, ICAM1, FAM24B, YPEL1, MASTL, EIF4A2, GPATCH4,
PDE4B, CDC6, C1orf50, CSF3, PRKRIP1, KCNB1, OR2B11, CDC42EP3, NOCT, TMEM171, ETV5, ZNF134, ZIK1, CCNO, PPM1D, ADAMTS1, HAP1, MTMR1, ZNF410, PSMD7, AIRIM, SEMA3G, OXSR1, RBM22, TMEM253,
C8orf33, SLC22A1, CEACAM1, LAMB3, FECH, INTS7, ATXN7, CD274, RBM15, ETS2, WT1, LRRC2, RNF183, TRNP1, SLC6A20, ATP2B4, BIRC3, NME6, ZNF483, MFSD11, UBE2T, SAV1, GCDH, TCF19, SESN2,
LGMN, NAPB, GPR19, ZNF275, ICMT, DUSP28, ACP7, CTAGE8, PPP3CC, ATP6V1D, EPOR, MCM4, LGALSL, COQ10A, ZNF280A, ZSWIM4, CCNB1IP1, ALPK3, APOBEC3B, SLC25A33, SDE2, ZBTB34, ISG20, NWD2, H3-7,
TRIB1, IL1B, AVPI1, RGL3, SLC25A4, CEBPG, BAG1, TFAP2E, TGFB3, SYNJ1, NRBF2, FAM229A, CA2, DNAJC25, ZFP36, SLC25A30, ZNF23, OTUD7B, GDNF, SELENOK, TOE1, MAP1LC3B, CWC25, DCUN1D2, KHSRP,
UPP1, TUBB2A, MED26, SEPTIN8, CEP295, ABCC9, FAM149A, CSTF2, RAB5IF, ZNF530, TAAR1, PEAR1, BMP4, MPP4, CD55, TUFT1, ZCCHC12, POLR1B, DDX55, SCML2, DUSP8, PITHD1, DSCAM, HES6, ZNF317,
FGFR3, TBL2, EID3, BAMBI, C15orf62, NEXN, DUSP14, INA, CEMIP2, ADI1, PRDM2, RNF168, RAET1L, STYK1, CFAP20, SLC9A1, ZNF197, CCDC134, ZWINT, LPIN2, ITIH2, CNN3, MAU2, IL1A, H2BC17,
NABP1, FAM241B, TMEM80, CLDN1, MAP1B, HCCS, ORC6, LRRC8E, SLC2A3, RASSF2, MCM8, EXO1, ZNF280C, TSPAN2, GPNMB, SERPINB9, PSMC3IP, ZNF707, CFAP251, FOSL2, TNFAIP2, MED20, CLK4, SHISA2, KDM6B,
TNFRSF10D, GINS4, TNFAIP3, SDR16C5, YTHDC1, GGCX, LCTL, OCRL, INTS6L, CABYR, MRPL32, DKK1, DMBT1, SLFN13, SCARF1, VEGFA, SCML1, NOM1, NPTX1, TSC22D3, NRIP3, C12orf76, OTUD3, RELT, EDN1,
COX19, RCSD1

Down-regulated or lower (1130):
AAK1, AASDH, ABCA12, ABCA13, ABCC4, ABHD2, ABLIM1, ABTB3, ACAD10, ACBD6, ACKR3, ACP3, ACTR3C, ACYP2, ADAM10, ADAM22, ADAM23, ADAMTS12, ADAMTS3, ADGRA3, ADGRF4, ADGRL2, ADGRL3, ADH1C, ADH5,
ADORA2B, AFAP1L2, AFF3, AFG2A, AGAP1, AGMO, AGO4, AGPAT3, AHCYL2, AIG1, AK1, AK2, AK4, AKT3, ALDH1A3, ALDH1B1, ALDH3A2, ALG14, ALMS1, ALOX5, ALPK1, AMN1, AMOTL1, ANAPC1, ANGPT1,
ANK2, ANK3, ANKRD11, ANKRD31, ANKRD44, ANKRD6, ANO1, ANO10, ANO6, ANOS1, ANP32A, ANTXR1, AP3B1, APOL6, APP, AQP3, ARB2A, ARFGEF1, ARHGAP10, ARHGAP19, ARHGAP21, ARHGAP26, ARHGAP32, ARHGAP42, ARHGAP9,
ARHGEF3, ARHGEF6, ARHGEF9, ARID1B, ARID2, ARL15, ARL6IP5, ARPC2, ARPIN-AP3S2, ARSJ, ASAP1, ASB9, ASCC1, ASCC3, ASH1L, ASTN1, ATF6, ATG10, ATG7, ATOH8, ATP2B4, ATP6V1H, ATP7A, ATP8A1, ATP8B1,
ATP8B4, ATP9A, ATRN, ATXN1, ATXN10, ATXN7L1, ATXN7L3B, AURKA, BABAM2, BACE2, BACH2, BANK1, BAZ2B, BBS9, BBX, BCAS3, BCKDHB, BEND3, BHLHE41, BICC1, BICD1, BICRAL, BLMH, BMP3, BMPR1A,
BMPR1B, BNC2, BORCS5, BPTF, BRD10, BTN3A2, BTN3A3, BTRC, BUB1, BUB1B, C1orf21, C1orf74, C22orf23, C2CD2, CAB39L, CACHD1, CACNA2D1, CACNA2D3, CACNG4, CADPS2, CAMK1D, CAMK2D, CAMK4, CAMKMT, CAPN2,
CAPRIN2, CARD16, CARMIL1, CASK, CASP1, CC2D2A, CCBE1, CCDC146, CCDC171, CCDC91, CCNB3, CCNY, CCSER1, CD44, CD59, CD9, CDC123, CDC42BPA, CDC42EP4, CDH10, CDH13, CDH2, CDH4, CDIN1, CDK14,
CDK19, CDKAL1, CDYL, CDYL2, CELSR1, CENPA, CENPP, CEP128, CEP170, CEP41, CERS6, CFAP20DC, CFI, CGNL1, CHCHD3, CHD7, CHODL, CHST11, CHST9, CHSY3, CKAP4, CLASP1, CLCA2, CLCA4, CLCN5,
CLMN, CLYBL, CMIP, CMSS1, CNGA1, CNKSR3, CNNM2, CNOT2, CNTN1, CNTNAP3, CNTNAP3B, COG5, COL13A1, COL22A1, COL25A1, COL4A6, COL5A2, COLEC12, COMMD1, COMMD10, COPB2, COPG2, COQ3, COQ5, CPED1,
CPPED1, CPVL, CRACD, CREB3L2, CRPPA, CRYBG1, CSNK1G1, CTDSPL, CTNND1, CTPS2, CUL1, CUL4A, CUTC, CUX1, CYP24A1, CYP4F3, DAPK1, DARS2, DAZAP2, DCAF6, DCBLD1, DCBLD2, DCHS2, DDX10, DENND1A,
DENND1B, DENND5B, DERA, DHFR2, DHRS3, DHRSX, DHX57, DIAPH2, DIP2B, DIP2C, DIPK1A, DIS3L2, DISC1, DIXDC1, DKK3, DLG1, DNAAF5, DNAAF9, DNAH5, DNAH6, DNAJC16, DNER, DOCK1, DOCK10, DOCK2,
DOCK4, DOCK7, DPH5, DPH6, DPP4, DPYD, DPYSL2, DRC9, DSCAM, DSG3, DYM, DYNC1I2, DYNC2H1, EDAR, EDEM1, EDIL3, EEF2K, EFEMP1, EFNA5, EGFR, EHBP1, EHHADH, EIF2AK4, EIF3H, EIF4B,
EIF4G3, ELAPOR2, ELOVL6, ELP4, ENDOD1, ENOX1, ENOX2, ENPEP, ENPP5, EPB41, EPHB2, EPS15, EPSTI1, ERAP1, ERAP2, ERC1, ERC2, ERG, ERGIC1, ERLIN2, ERP27, ESR1, ESRP1, ESRRG, ETV6,
EXOC2, EXOC4, EXOC6B, EXT1, EYA1, EYA2, FAABTP, FABP4, FAF1, FAHD1, FAM114A1, FAM120C, FAM13A, FAM185A, FANCC, FAR2, FARS2, FAT2, FAT4, FBXL13, FBXL17, FBXL20, FBXO32, FBXO36, FBXW11,
FBXW2, FCHSD2, FDXACB1, FER, FGF13, FGFBP1, FGFR2, FGGY, FHIP1A, FIG4, FITM2, FLII, FMN1, FMNL2, FMNL3, FMO4, FNDC3B, FOCAD, FOXF2, FOXN3, FOXO1, FOXP1, FOXQ1, FRMD3, FRMD4A,
FRMD4B, FRMD5, FRMPD4, FRYL, FST, FSTL5, FTO, FUBP1, FUT8, FYB1, GALK2, GALNT10, GALNT11, GALNT15, GALNT18, GALNT5, GANC, GAREM1, GBE1, GBP4, GBP6, GCNT1, GCNT2, GET1, GIPC2,
GJB2, GJB6, GLDN, GLI3, GLIS3, GLMN, GLT8D1, GLYAT, GMDS, GNAQ, GNB1, GNPTAB, GOLIM4, GOLPH3L, GPC4, GPHN, GPR87, GPSM2, GRAMD1C, GRAMD4, GRK3, GSDME, GSE1, GSK3B, GTF2I,
GUCY1A2, GXYLT2, HAS2, HCAR1, HDAC4, HDAC8, HEATR1, HECTD1, HECW2, HHAT, HIBADH, HIBCH, HIPK2, HIVEP3, HLCS, HMCN1, HNF4G, HNMT, HNRNPA1, HNRNPA2B1, HNRNPA3, HNRNPC, HNRNPD, HNRNPR, HOMER2,
HOXA7, HS3ST1, HS6ST1, HS6ST2, HSD17B4, HSD17B7, HSP90B1, HSPA5, HTR7, IARS2, ID1, ID3, IDH1, IDO1, IFI44, IFIT2, IFIT3, IFIT5, IFT38, IGF1R, IGF2, IGF2BP2, IGF2BP3, IGFBP3, IGSF3,
IKZF2, IL1RAPL2, IL31RA, IMMP2L, INPP4B, INPP5A, INSR, INVS, IPCEF1, IQGAP2, IRAG2, IRAK3, IRF2, IRF2BP2, IRF6, ISCA2, ITFG1, ITGA1, ITGA2, ITGA6, ITGB6, ITPR2, ITSN1, JAK1, JARID2,
JAZF1, KAT6B, KAZN, KCND2, KCNJ15, KCNK2, KCNMA1, KCNQ3, KCNQ5, KCTD1, KCTD20, KCTD3, KDM4B, KDM4C, KDM6A, KIAA0232, KIAA0930, KIAA1217, KIAA1549L, KIAA1671, KIF13A, KIF16B, KIF26B, KLF12, KLF13,
KLF7, KLHL13, KLHL3, KMT2C, L3MBTL3, LAMA4, LAPTM5, LDLRAD3, LEPROT, LGALS12, LHFPL2, LIMCH1, LINGO2, LIX1L, LMNB1, LMO7, LONP2, LOXL4, LPCAT1, LPP, LRBA, LRFN5, LRIG3, LRP1B, LRP6,
LRP8, LRRC28, LRRC55, LRRC8D, LTBP1, LTBP3, LUZP2, LY75-CD302, LYN, LYST, MAGI3, MALL, MAMDC2, MAML2, MAML3, MANBA, MAP2K5, MAP2K6, MAP3K4, MAP3K5, MAPK10, MAPKAP1, MARCHF8, MAT2A, MATN2,
MBD5, MBNL3, MBTPS1, MCC, MCM6, MCM9, MCTP2, MECOM, MED12L, MEF2C, MEIS2, MEST, METAP2, METTL25, METTL8, MGAT5, MGST2, MICU1, MIMS2, MIPEP, MLLT10, MLLT3, MMAA, MMAB, MMP10,
MMP16, MMP28, MMP7, MN1, MNAT1, MOB3B, MPG, MPP7, MPPED2, MPZL1, MRPL48, MRTFB, MSI2, MTA3, MTSS1, MTURN, MTUS1, MXRA5, MYCBP2, MYLK, MYO10, MYO1B, MYO1D, MYO5A, MYO9A,
NAALADL2, NACC2, NALCN, NALF1, NAV2, NBAS, NBEA, NCKAP5, NCOA1, NCOA2, NCOA3, NDRG3, NEBL, NEGR1, NEO1, NETO1, NF1, NFATC3, NFE2L3, NFIA, NFIX, NFYA, NHLRC1, NHS, NHSL2,
NIBAN1, NLGN4X, NLGN4Y, NLN, NME7, NOL4L, NPBWR1, NPEPPS, NR6A1, NREP, NRG4, NRP1, NRP2, NSMCE2, NTN1, NTN4, NTNG2, NTRK2, NUBPL, NUMB, NXPE3, OAS1, OLFM4, OMA1, OSBPL10,
OSBPL3, OSBPL9, OSGEPL1, PACSIN2, PAFAH1B1, PANK1, PAPLN, PAPPA, PARD3, PARD3B, PARD6G, PARN, PARP4, PARP9, PARVA, PATJ, PBX1, PCCA, PCDH18, PCDH7, PCDHB10, PCDHB16, PCDHGA1, PCDHGB6, PCLO,
PCNX1, PDE10A, PDE3B, PDE4D, PDGFA, PDGFC, PDGFD, PDIA6, PDSS2, PDZD2, PEAK1, PEDS1, PELI2, PEPD, PER3, PEX11B, PEX2, PEX5L, PGAP4, PGCKA1, PHF20, PHKB, PHLDB2, PHLPP1, PIAS1,
PID1, PIGN, PIK3CB, PIK3CG, PIK3R4, PIP4K2A, PIR, PITPNC1, PITPNM3, PKIG, PKP4, PLA2G4A, PLA2R1, PLAC8, PLBD1, PLCB1, PLCE1, PLCG2, PLCL2, PLCXD3, PLD5, PLEKHA2, PLEKHA5, PLEKHG1, PLXDC2,
PLXNA4, PM20D1, PMEPA1, PMP22, PODXL, POLR3B, PPARGC1B, PPFIBP1, PPHLN1, PPM1E, PPM1L, PPP1R12B, PPP1R9A, PPP2R2B, PPP2R5C, PPP3CA, PRG2, PRICKLE2, PRIM2, PRKAG2, PRKAR2A, PRKCA, PRKCE, PRKCH, PRKCSH,
PRKX, PRLR, PRORP, PROS1, PRPF38B, PRR11, PRSS12, PRSS23, PSD3, PTGFRN, PTGR3, PTHLH, PTK2, PTPN13, PTPRG, PTPRJ, PTPRK, PTPRM, PTPRZ1, PUM1, PWP1, QTMAN, R3HDM2, RAB31, RABGAP1L,
RAD51B, RAG1, RAI14, RALGAPA2, RANBP17, RAPGEF2, RAPGEF4, RAPGEF5, RARB, RASA4, RASAL2, RBBP4, RBBP8, RBFOX2, RBL2, RBMS3, RCAN2, REP15, REPS2, REV1, RFX7, RHBDD1, RHOT1, RIMS2, RIN2,
RIPK4, RNF130, RNF145, RNF150, RNF152, RNGTT, RNLS, ROBO1, ROBO2, RORA, RPS6KC1, RSRC1, RSU1, RTL8B, RTN4IP1, RUMY2, RXRA, S100A8, S100A9, SAA2, SAMD11, SAMD12, SAMD9L, SAP30L, SASH1,
SATB1, SBF2, SCAPER, SCD, SCD5, SCFD2, SDC1, SDK1, SEC24D, SEMA3A, SEMA3E, SEMA5A, SEMA6D, SEPHS1, SERPINA5, SERPINB13, SERPINB3, SERPINB5, SETBP1, SFMBT2, SFRP1, SH3D19, SH3GL3, SH3KBP1, SH3PXD2A,
SH3RF2, SH3RF3, SHANK2, SHC3, SHROOM2, SIPA1L1, SIPA1L2, SLC16A12, SLC1A3, SLC22A23, SLC23A1, SLC24A1, SLC25A12, SLC25A13, SLC25A21, SLC2A10, SLC2A12, SLC35B4, SLC35D2, SLC35D4, SLC39A10, SLC39A11, SLC4A4, SLC8A1, SLC9A7,
SLC9A9, SLCO3A1, SLIT3, SLITRK6, SLTM, SLX4IP, SMAD3, SMAD6, SMARCA2, SMARCC1, SMARCE1, SMYD3, SNCA, SNN, SNX27, SNX29, SNX30, SORBS1, SORBS2, SORCS2, SORL1, SORT1, SOX2, SOX5, SOX7,
SP100, SPA17, SPAG17, SPATA17, SPATS2L, SPDYE17, SPIDR, SPIRE1, SPOCK1, SPOCK3, SPPL3, SPTLC2, SPTLC3, SQLE, SRBD1, SRGAP1, SRGAP2, SRI, SRPK2, SSBP2, SSBP3, SSPN, ST6GAL1, ST6GALNAC3, ST8SIA1,
STK24, STK33, STK39, STON1, STON2, STS, STX8, SUCLG2, SULF2, SUN1, SUPT3H, SVIL, SWT1, SYNE1, SYNJ2BP, SYT1, SYT14, TACSTD2, TAF4, TAFA2, TAMM41, TANC1, TANC2, TANGO6, TAOK3,
TAPBP, TARBP1, TARDBP, TBC1D22A, TBC1D5, TBC1D9, TBCE, TBL1X, TCEANC2, TCF12, TCF7L2, TCP11L2, TCTN2, TDRD9, TENM2, TENM3, TENM4, TET1, TFDP2, TGFBR2, THADA, THRB, THSD4, THSD7B, TIAM1,
TIAM2, TIMM21, TIMP3, TLL1, TLN2, TLR3, TLR5, TLR6, TMCC3, TMEM116, TMEM117, TMEM131L, TMEM135, TMEM178B, TMEM248, TMEM60, TMEM71, TMT1A, TMTC1, TMTC2, TNFRSF19, TNFRSF21, TNFSF10, TNIK, TOX,
TP63, TPK1, TPM4, TPRG1, TPX2, TRAF3IP3, TRAK2, TRAM1L1, TRANK1, TRAPPC9, TRERF1, TRHDE, TRIM22, TRIM32, TRIM38, TRIM44, TRIM5, TRIM56, TRIM6-TRIM34, TRIM69, TRIP12, TRMT61B, TRPS1, TSPAN5, TSPYL4,
TTC27, TTC39B, TTC39C, TTC7B, TULP4, TYW1, UBAC2, UBASH3B, UBE2E2, UBE2H, UBE2R2, UBE4B, UBR3, UGGT1, UGT1A1, UGT1A10, UGT1A6, UGT3A2, ULK4, UMAD1, UNC5B, UNC5C, USP13, USP3, USP32,
USP34, USP40, UST, UTRN, UVRAG, VANGL1, VAV3, VDAC1, VEPH1, VGLL4, VKORC1L1, VPS13B, VPS13D, VPS41, VPS8, VSNL1, VTI1A, VWA8, WASHC5, WDPCP, WDR3, WDR7, WDR70, WNT16, WNT7A,
XDH, XPR1, XRCC4, XRCC5, XYLT1, YWHAE, ZC3HAV1, ZCCHC7, ZDHHC14, ZFP14, ZFP62, ZFPM2, ZFYVE9, ZKSCAN2, ZMIZ1, ZNF112, ZNF248, ZNF285, ZNF362, ZNF397, ZNF407, ZNF516, ZNF559, ZNF587B, ZNF608,
ZNF652, ZNF704, ZNF827, ZNRF1, ZRANB3

Study: GSE235066
